# PLXNC1

Organism: Homo sapiens
Source: Harmonizome dataset LINCS L1000 CMAP CRISPR Knockout Consensus Signatures
Set type: gene perturbation
Association: gene-gene associations by differential expression of gene A following perturbation of gene B
Measurement: gene expression by L1000 assay

plexin C1. This gene encodes a member of the plexin family. Plexins are transmembrane receptors for semaphorins, a large family of proteins that regulate axon guidance, cell motility and migration, and the immune response. The encoded protein and its ligand regulate melanocyte adhesion, and viral semaphorins may modulate the immune response by binding to this receptor. The encoded protein may be a tumor suppressor protein for melanoma. Alternatively spliced transcript variants have been observed for this gene. [provided by RefSeq, Jan 2011] (NCBI Entrez Gene Database, 10154)

Increased expression (250):
DNAJA3, XIC, SIRT3, CADM1, BEX1, AMIGO2, TENT5A, SFTPB, TIMP1, SFTPA2, HOPX, NOTCH2NLA, NKX2-1, CACNA2D2, DPYSL3, TGFBI, SFTPD, TMEM158, LMO3, FGG, ADGRG2, ID1, MYBPC1, TSPAN13, SFTPC,
CXCL9, MICAL2, ALOX15B, BEX3, TLCD3A, CHI3L1, DHRS2, APLP2, TIMM22, XYLT1, ENPP1, IKBKE, DKK1, MMP2, SLC16A1, DLK1, COL5A2, LDOC1, TBC1D9B, ITM2A, FN1, ABHD3, HPGD, OGT, TM4SF1,
OLFM1, CALCA, PTN, CTSE, PDGFC, MTCL1, TRIB3, AIM2, PPP1R3C, SLC35G2, CYP2B6, C4BPA, MXRA7, MSANTD2, SIK1, MLLT11, GSPT2, NKX2-2, MALL, RGS13, STEAP3, POLDIP2, POPDC3, STC2, REEP1,
COL6A3, ZNF532, TENT4A, ABCC4, AHCYL2, NIT1, CNN3, VAMP1, RUFY3, SRD5A1, BNIP3, LRP8, SPTBN1, BDNF, WIF1, NOTCH2, PIGG, ATP8A2, USP7, P3H2, WT1, CD320, TSPAN5, ANKRD10, TRIO,
NOVA1, SLC24A3, SEMA3C, GOLM1, ENTPD4, PXDN, RHOBTB2, AKR1C1, SCG5, PHACTR2, IL13RA2, FOXF2, AXL, ATP8B1, C1orf56, HMGB3, ADARB1, DKK2, SLC25A20, FBXW12, PDE4D, SLC38A1, COL2A1, SMC1A, TMEM41B,
DHCR24, KCNE4, MYBL1, KCTD5, LONP2, B3GAT1, EHD2, HACD1, MAGEA3, MAGED1, STK39, CIT, FGA, MET, ZNF589, PDGFD, IRS2, HS2ST1, NDNF, GSTM3, ABCC1, ELOB, DPY19L1, SOX11, OSMR,
RGS17, FSTL1, SEMA4F, SMYD3, NEDD4, PDIA4, CEBPA, SNAP25, HMG20A, PEG3, GPRC5A, NTS, EGR2, NPTX1, IRS1, ACAD8, ZNF160, SLC26A2, CCDC92, DDX21, POLR3K, IL18, SLC35D1, PRKCB, HDC,
TESC, AQP4, ZNF512B, LAPTM4B, ZBTB20, C1QB, SNHG14, SNRNP25, KIF14, EIF5A, GLRB, STT3A, NTRK2, DGKD, TNFRSF1A, COL4A6, TSPAN7, PGC, THBS4, HNRNPA3, PCDH17, COL1A2, KANK1, GALNT10, TSFM,
SIGMAR1, OXTR, QSOX1, CHI3L2, CYP4B1, NEAT1, GTF2H2B, THOC2, AMPH, UXT, VIM, SPOCK1, ITPR3, SYT1, BPIFA1, DYNC1LI2, EXOC7, TMEM43, SLC2A6, ADCY9, ASXL2, LIMCH1, MOXD1, SLC17A7, CEP170,
HK1, PRKAR2A, KRT81, GRP, TCTA, NCAPD3, SELENOP, HSD17B2, UAP1, RPN2, PLS3, TNS3, PMP22, CGA, DDR2, SPAG16, SPIN1, PSG5, CEACAM5, COLEC12, UBA1, SLC39A6, LGSN, SYNM, MT1M

Decreased expression (250):
RPS4Y1, IFIT1, PROM1, IFI27, MAL, ACKR3, TACSTD2, AOC1, LCN2, IVNS1ABP, LTF, DEFB1, CXCL1, S100A9, ATF3, RGCC, BBOX1, MX1, PODXL, PCK1, HERC5, ASRGL1, FRMD4B, IFIH1, CRYL1,
ERAP2, BPHL, TNFSF10, HSPA2, RNF167, CDKN1B, CCNB1IP1, GALNT3, BST2, KLK6, GUCY1A1, SLC3A1, IFI44, H1-2, DNAJB9, RB1, IFI6, GREM1, PLSCR1, KDM5D, CALB1, ISG15, HSD11B2, CSRP2, USP18,
CLDN7, CAPN3, GPX3, ALDOB, S100A7, ESRP1, GBA3, HERC6, WFDC2, FXYD2, PTGER4, ARPP19, KLF6, HTATIP2, UCP2, IFI44L, VCAM1, RCBTB2, AOX1, JUND, SPON1, ENPEP, COL18A1, FCN1, BHMT2,
RCAN1, FOSB, BIRC3, PDZK1, GALNT6, DDX60, F2RL1, LEFTY1, LY75, IRF7, CYBA, NPR1, CXCL8, TCN1, RASGRP1, OGDHL, CXCL12, CDC42, ADD3, PHYH, MCAM, DPYS, TSPAN1, IDH2, EPCAM,
KCTD12, DNAJC15, BHMT, ETFB, EHHADH, HCK, PLAT, REG1A, DDAH2, GATM, THEMIS2, NEBL, TJP2, H1-10, PTEN, CDH16, MX2, PBLD, H2BC5, TSPAN12, ALDH8A1, EHF, B3GNT2, HSPB1, EIF1AY,
SH3YL1, H2AC6, CD34, GYG1, RGS10, S100A8, KLK8, DPEP1, SLC12A1, CA2, TFF1, KRT19, GRB14, CASP7, LXN, SIGIRR, AGTR1, SLC25A46, VNN1, MLF1, GPM6B, FLNA, RHOB, KLK10, H2AC25,
ARG1, ASAP2, FOS, CEACAM1, KLF11, CD93, UPB1, PI3, ACTN1, IL17RB, PAH, RYBP, KLK11, ESD, DACH1, CYP4F3, PRR7, XAF1, IFT88, PDZK1IP1, CLDN3, CRISP3, CALML4, CD58, SPATS2L,
ARPC1B, ENPP2, BCL2A1, EMX2, LGALS9, RAB17, CCDC85B, CXCL14, TDRD7, RARRES1, KLF4, LPAR6, MYO5A, NOX4, S100A12, UMOD, CDCA4, CDH1, HMGA1, CRABP2, GLYAT, RTP4, OLFM4, ATP6V1B1, CASP1,
IER3, TRIM29, CRIP1, SERPINB6, PSAP, ZNF165, HLX, SLC25A13, CRYAB, TMEM176B, DDX3Y, MTPAP, PLK1, FOSL2, F12, TDG, IRF6, STXBP2, MYO1D, ALDH6A1, THBS1, LCP2, IFT20, SLC39A4, PLTP,
GALNT14, H2BC12, RIGI, ATP6V0D1, GCA, TICAM1, GRB7, ELF3, FAM149A, TPM4, NUDT15, EDN1, SNCAIP, RAB5C, IFITM1, C1orf54, ZBTB10, SEMA4D, EYA2, INAVA, SPAG4, MICAL1, POLR2D, CDH3, MUC16

Link: https://ncbi.nlm.nih.gov/gene/10154
